Organism: Homo sapiens
Source: Harmonizome dataset Tahoe Therapeutics Tahoe 100M Perturbation Atlas
Set type: drug perturbation
Association: gene-drug perturbation associations by differential expression of gene following drug perturbation
Measurement: gene expression by RNA-seq

Increased expression (100):
- ZFAND3 (zinc finger AN1-type containing 3)
- ERO1A (endoplasmic reticulum oxidoreductase 1 alpha)
- GBE1 (1,4-alpha-glucan branching enzyme 1)
- RBPJ (recombination signal binding protein for immunoglobulin kappa J region)
- EXT1 (exostosin glycosyltransferase 1)
- FLNB (filamin B)
- NFAT5 (nuclear factor of activated T cells 5)
- ADAM10 (ADAM metallopeptidase domain 10)
- CAMTA1 (calmodulin binding transcription activator 1)
- RBM39 (RNA binding motif protein 39)
- EEF1A1 (eukaryotic translation elongation factor 1 alpha 1)
- NBAS (NBAS subunit of NRZ tethering complex)
- BIRC6 (baculoviral IAP repeat containing 6)
- PICALM (phosphatidylinositol binding clathrin assembly protein)
- ASCC3 (activating signal cointegrator 1 complex subunit 3)
- ITGB1 (integrin subunit beta 1)
- PTK2 (protein tyrosine kinase 2)
- PRELID2 (PRELI domain containing 2)
- KMT2E (lysine methyltransferase 2E (inactive))
- DSCAM (DS cell adhesion molecule)
- KDM4C (lysine demethylase 4C)
- DENND4A (DENN domain containing 4A)
- ZBTB20 (zinc finger and BTB domain containing 20)
- MED13L (mediator complex subunit 13L)
- ZNF292 (zinc finger protein 292)
- ZCCHC7 (zinc finger CCHC-type containing 7)
- SMYD3 (SET and MYND domain containing 3)
- FBXO11 (F-box protein 11)
- PTPRG (protein tyrosine phosphatase receptor type G)
- P4HA1 (prolyl 4-hydroxylase subunit alpha 1)
- PPP2R2A (protein phosphatase 2 regulatory subunit Balpha)
- ANK2 (ankyrin 2)
- MED13 (mediator complex subunit 13)
- BTAF1 (B-TFIID TATA-box binding protein associated factor 1)
- NUP58 (nucleoporin 58)
- GOLGA4 (golgin A4)
- HIVEP2 (HIVEP zinc finger 2)
- TBL1XR1 (TBL1X/Y related 1)
- TNRC6B (trinucleotide repeat containing adaptor 6B)
- VPS13A (vacuolar protein sorting 13 homolog A)
- FNDC3B (fibronectin type III domain containing 3B)
- ANKRD36 (ankyrin repeat domain 36)
- CRIM1 (cysteine rich transmembrane BMP regulator 1)
- KDM6A (lysine demethylase 6A)
- GSK3B (glycogen synthase kinase 3 beta)
- ELOVL5 (ELOVL fatty acid elongase 5)
- UBR5 (ubiquitin protein ligase E3 component n-recognin 5)
- AGAP1 (ArfGAP with GTPase domain, ankyrin repeat and PH domain 1)
- USP34 (ubiquitin specific peptidase 34)
- KMT2C (lysine methyltransferase 2C)
- UBA6 (ubiquitin like modifier activating enzyme 6)
- YEATS2 (YEATS domain containing 2)
- MBD5 (methyl-CpG binding domain protein 5)
- ITCH (itchy E3 ubiquitin protein ligase)
- RHBDD1 (rhomboid domain containing 1)
- METTL15 (methyltransferase 15, mitochondrial 12S rRNA N4-cytidine)
- HERC4 (HECT and RLD domain containing E3 ubiquitin protein ligase 4)
- TBC1D22A (TBC1 domain family member 22A)
- INTS6 (integrator complex subunit 6)
- VMP1 (vacuole membrane protein 1)
- CCNL1 (cyclin L1)
- YAP1 (Yes1 associated transcriptional regulator)
- AKAP9 (A-kinase anchoring protein 9)
- HM13 (histocompatibility minor 13)
- PFKFB4 (6-phosphofructo-2-kinase/fructose-2,6-biphosphatase 4)
- WDR43 (WD repeat domain 43)
- NAMPT (nicotinamide phosphoribosyltransferase)
- ATP2A2 (ATPase sarcoplasmic/endoplasmic reticulum Ca2+ transporting 2)
- VEGFA (vascular endothelial growth factor A)
- N4BP2L2 (NEDD4 binding protein 2 like 2)
- SEC31A (SEC31 homolog A, COPII component)
- NCEH1 (neutral cholesterol ester hydrolase 1)
- TTC3 (tetratricopeptide repeat domain 3)
- MKLN1 (muskelin 1)
- FAM168A (family with sequence similarity 168 member A)
- FOXJ3 (forkhead box J3)
- KDM3A (lysine demethylase 3A)
- SPPL3 (signal peptide peptidase like 3)
- PCNX1 (pecanex 1)
- SRP54 (signal recognition particle 54)
- PCBP2 (poly(rC) binding protein 2)
- STRN3 (striatin 3)
- GLS2 (glutaminase 2)
- RUSC2 (RUN and SH3 domain containing 2)
- SBF2 (SET binding factor 2)
- NCKAP1 (NCK associated protein 1)
- TNFRSF10B (TNF receptor superfamily member 10b)
- OGT (O-linked N-acetylglucosamine (GlcNAc) transferase)
- RBM33 (RNA binding motif protein 33)
- RBM6 (RNA binding motif protein 6)
- CNNM2 (cyclin and CBS domain divalent metal cation transport mediator 2)
- BMP2K (BMP2 inducible kinase)
- CUL3 (cullin 3)
- PHC3 (polyhomeotic homolog 3)
- GOSR2 (golgi SNAP receptor complex member 2)
- HELZ (helicase with zinc finger)
- NBEAL1 (neurobeachin like 1)
- FUBP1 (far upstream element binding protein 1)
- P4HB (prolyl 4-hydroxylase subunit beta)
- LUC7L3 (LUC7 like 3 pre-mRNA splicing factor)

Decreased expression (100):
- PTMA (prothymosin alpha)
- GAPDH (glyceraldehyde-3-phosphate dehydrogenase)
- TPT1 (tumor protein, translationally-controlled 1)
- RPS6 (ribosomal protein S6)
- RPS8 (ribosomal protein S8)
- ACTG1 (actin gamma 1)
- RPLP1 (ribosomal protein lateral stalk subunit P1)
- CALM2 (calmodulin 2)
- RPL35A (ribosomal protein L35a)
- VCL (vinculin)
- HSP90AA1 (heat shock protein 90 alpha family class A member 1)
- RPL12 (ribosomal protein L12)
- RPL34 (ribosomal protein L34)
- B3GALT1 (beta-1,3-galactosyltransferase 1)
- NAP1L1 (nucleosome assembly protein 1 like 1)
- AHNAK (AHNAK nucleoprotein)
- RPLP0 (ribosomal protein lateral stalk subunit P0)
- BMP10 (bone morphogenetic protein 10)
- HSPB1 (heat shock protein family B (small) member 1)
- RPLP2 (ribosomal protein lateral stalk subunit P2)
- RPL26 (ribosomal protein L26)
- S100A4 (S100 calcium binding protein A4)
- RPL19 (ribosomal protein L19)
- RPS24 (ribosomal protein S24)
- MKI67 (marker of proliferation Ki-67)
- S100A6 (S100 calcium binding protein A6)
- NUCKS1 (nuclear casein kinase and cyclin dependent kinase substrate 1)
- TMSB4X (thymosin beta 4 X-linked)
- CCND1 (cyclin D1)
- TNFRSF11B (TNF receptor superfamily member 11b)
- PABPC1 (poly(A) binding protein cytoplasmic 1)
- RPS23 (ribosomal protein S23)
- RPS13 (ribosomal protein S13)
- RPS21 (ribosomal protein S21)
- RPL11 (ribosomal protein L11)
- KPNB1 (karyopherin subunit beta 1)
- RPL23 (ribosomal protein L23)
- RPL13A (ribosomal protein L13a)
- RPS19 (ribosomal protein S19)
- RPL9 (ribosomal protein L9)
- RPL36 (ribosomal protein L36)
- ENO1 (enolase 1)
- RPL32 (ribosomal protein L32)
- RPL37A (ribosomal protein L37a)
- RSL1D1 (ribosomal L1 domain containing 1)
- RPL7A (ribosomal protein L7a)
- RPS3 (ribosomal protein S3)
- MYL12B (myosin light chain 12B)
- RPL31 (ribosomal protein L31)
- TPI1 (triosephosphate isomerase 1)
- ARL6IP1 (ARL6 interacting reticulophagy regulator 1)
- EIF1 (eukaryotic translation initiation factor 1)
- RPS12 (ribosomal protein S12)
- TOP2A (DNA topoisomerase II alpha)
- TM4SF1 (transmembrane 4 L six family member 1)
- RACK1 (receptor for activated C kinase 1)
- RPL28 (ribosomal protein L28)
- NBEA (neurobeachin)
- RPS25 (ribosomal protein S25)
- RPL18 (ribosomal protein L18)
- RPS27A (ribosomal protein S27a)
- ARL4C (ARF like GTPase 4C)
- KHDRBS1 (KH RNA binding domain containing, signal transduction associated 1)
- RBMS3 (RNA binding motif single stranded interacting protein 3)
- RPS17 (ribosomal protein S17)
- RPL27A (ribosomal protein L27a)
- SMC4 (structural maintenance of chromosomes 4)
- RPS11 (ribosomal protein S11)
- RPL8 (ribosomal protein L8)
- HSPH1 (heat shock protein family H (Hsp110) member 1)
- RPS5 (ribosomal protein S5)
- HSP90AB1 (heat shock protein 90 alpha family class B member 1)
- DIAPH3 (diaphanous related formin 3)
- RPS4X (ribosomal protein S4 X-linked)
- CALM1 (calmodulin 1)
- RPL30 (ribosomal protein L30)
- RPL5 (ribosomal protein L5)
- CENPF (centromere protein F)
- IRF2BP2 (interferon regulatory factor 2 binding protein 2)
- HMGB1 (high mobility group box 1)
- S100A9 (S100 calcium binding protein A9)
- EBNA1BP2 (EBNA1 binding protein 2)
- CAMKMT (calmodulin-lysine N-methyltransferase)
- CCNI (cyclin I)
- RPL7 (ribosomal protein L7)
- RPL4 (ribosomal protein L4)
- HSPA5 (heat shock protein family A (Hsp70) member 5)
- GCLM (glutamate-cysteine ligase modifier subunit)
- TPM4 (tropomyosin 4)
- RPS14 (ribosomal protein S14)
- S100A10 (S100 calcium binding protein A10)
- TXNRD1 (thioredoxin reductase 1)
- IFI16 (interferon gamma inducible protein 16)
- SLC25A6 (solute carrier family 25 member 6)
- GALNT5 (polypeptide N-acetylgalactosaminyltransferase 5)
- PDE4B (phosphodiesterase 4B)
- RPL38 (ribosomal protein L38)
- RPL17-C18orf32 (RPL17-C18orf32 readthrough)
- DEK (DEK proto-oncogene)
- TUBB (tubulin beta class I)

Set: Regorafenib_SNU-1
Regorafenib perturbation in SNU-1 cell line (Tahoe Therapeutics)
